# LJP006 HT29 24H-GSK-2126458-0.37

Organism: Homo sapiens
Source: Enrichr library LINCS L1000 Chem Pert
Set type: genes differentially expressed after treatment with a drug or compound
Resource: https://clue.io/

Up-regulated or higher (123):
- ABCG1 (ATP binding cassette subfamily G member 1)
- ACOT13 (acyl-CoA thioesterase 13)
- ACTN1 (actinin alpha 1)
- AHNAK (AHNAK nucleoprotein)
- ALDH1L1 (aldehyde dehydrogenase 1 family member L1)
- ALDH5A1 (aldehyde dehydrogenase 5 family member A1)
- ANKRD10 (ankyrin repeat domain 10)
- ANKRD36B (ankyrin repeat domain 36B)
- ANXA1 (annexin A1)
- ANXA4 (annexin A4)
- APOD (apolipoprotein D)
- ARID4B (AT-rich interaction domain 4B)
- ATF3 (activating transcription factor 3)
- BHLHE41 (basic helix-loop-helix family member e41)
- BID (BH3 interacting domain death agonist)
- CCN2 (cellular communication network factor 2)
- CDCA4 (cell division cycle associated 4)
- COMT (catechol-O-methyltransferase)
- CRISP3 (cysteine rich secretory protein 3)
- CTSB (cathepsin B)
- DAB2 (DAB adaptor protein 2)
- DAPK1 (death associated protein kinase 1)
- DDAH2 (DDAH family member 2, ADMA-independent)
- DEPP1 (DEPP autophagy regulator 1)
- DNAJC6 (DnaJ heat shock protein family (Hsp40) member C6)
- DOCK9 (dedicator of cytokinesis 9)
- DST (dystonin)
- EFNA1 (ephrin A1)
- ELF1 (E74 like ETS transcription factor 1)
- ELF3 (E74 like ETS transcription factor 3)
- ERBB2 (erb-b2 receptor tyrosine kinase 2)
- ERBB3 (erb-b2 receptor tyrosine kinase 3)
- F13A1 (coagulation factor XIII A chain)
- FOXO4 (forkhead box O4)
- FUCA1 (alpha-L-fucosidase 1)
- FXR1 (FMR1 autosomal homolog 1)
- FZD6 (frizzled class receptor 6)
- GABRP (gamma-aminobutyric acid type A receptor subunit pi)
- GAGE3
- GAS6 (growth arrest specific 6)
- GATA2 (GATA binding protein 2)
- GCC2 (GRIP and coiled-coil domain containing 2)
- GOLGA8A (golgin A8 family member A)
- GOLGA8B (golgin A8 family member B)
- GREM1 (gremlin 1, DAN family BMP antagonist)
- GRN (granulin precursor)
- GSN (gelsolin)
- HADHA (hydroxyacyl-CoA dehydrogenase trifunctional multienzyme complex subunit alpha)
- HLA-E (major histocompatibility complex, class I, E)
- HSD17B11 (hydroxysteroid 17-beta dehydrogenase 11)
- IFI27 (interferon alpha inducible protein 27)
- IFITM1 (interferon induced transmembrane protein 1)
- IGBP1 (immunoglobulin binding protein 1)
- IKBKE (inhibitor of nuclear factor kappa B kinase subunit epsilon)
- IRS2 (insulin receptor substrate 2)
- ISG15 (ISG15 ubiquitin like modifier)
- JUP (junction plakoglobin)
- KRT23 (keratin 23)
- KRT7 (keratin 7)
- LAMB2 (laminin subunit beta 2)
- LCN2 (lipocalin 2)
- LEPROT (leptin receptor overlapping transcript)
- LINC00342 (long independently transcribed non-coding RNA 342)
- LTBP2 (latent transforming growth factor beta binding protein 2)
- MACF1 (microtubule actin crosslinking factor 1)
- MAFF (MAF bZIP transcription factor F)
- MGST3 (microsomal glutathione S-transferase 3)
- MLPH (melanophilin)
- MMP11 (matrix metallopeptidase 11)
- MT1X (metallothionein 1X)
- MVP (major vault protein)
- NEAT1 (nuclear paraspeckle assembly transcript 1)
- NMRK1 (nicotinamide riboside kinase 1)
- NNMT (nicotinamide N-methyltransferase)
- NPDC1 (neural proliferation, differentiation and control 1)
- NPIPA1 (nuclear pore complex interacting protein family member A1)
- NT5E (5'-nucleotidase ecto)
- OPN3 (opsin 3)
- ORAI3 (ORAI calcium release-activated calcium modulator 3)
- PCK1 (phosphoenolpyruvate carboxykinase 1)
- PDGFC (platelet derived growth factor C)
- PFDN5 (prefoldin subunit 5)
- PHF1 (PHD finger protein 1)
- PIK3IP1 (phosphoinositide-3-kinase interacting protein 1)
- PLEKHA1 (pleckstrin homology domain containing A1)
- PLPP3 (phospholipid phosphatase 3)
- PSMB8 (proteasome 20S subunit beta 8)
- PXDC1 (PX domain containing 1)
- QPCT (glutaminyl-peptide cyclotransferase)
- RAP1GAP (RAP1 GTPase activating protein)
- RASGRP1 (RAS guanyl releasing protein 1)
- RETREG1 (reticulophagy regulator 1)
- RNASE1 (ribonuclease A family member 1, pancreatic)
- RPL31 (ribosomal protein L31)
- RSRP1 (arginine and serine rich protein 1)
- S100P (S100 calcium binding protein P)
- SAT1 (spermidine/spermine N1-acetyltransferase 1)
- SDC4 (syndecan 4)
- SGK1 (serum/glucocorticoid regulated kinase 1)
- SLC1A1 (solute carrier family 1 member 1)
- SLC2A10 (solute carrier family 2 member 10)
- SNHG32 (small nucleolar RNA host gene 32)
- SOX4 (SRY-box transcription factor 4)
- SOX9 (SRY-box transcription factor 9)
- STAT6 (signal transducer and activator of transcription 6)
- STXBP1 (syntaxin binding protein 1)
- SULT1A1 (sulfotransferase family 1A member 1)
- TACSTD2 (tumor associated calcium signal transducer 2)
- TAPBP (TAP binding protein)
- TCN1 (transcobalamin 1)
- TNFSF10 (TNF superfamily member 10)
- TPP1 (tripeptidyl peptidase 1)
- TSPAN1 (tetraspanin 1)
- TUBA1A (tubulin alpha 1a)
- UCP2 (uncoupling protein 2)
- VAT1 (vesicle amine transport 1)
- VPS13B (vacuolar protein sorting 13 homolog B)
- VPS13C (vacuolar protein sorting 13 homolog C)
- VWA5A (von Willebrand factor A domain containing 5A)
- WFDC2 (WAP four-disulfide core domain 2)
- YPEL5 (yippee like 5)
- ZNF277 (zinc finger protein 277)
- ZNF91 (zinc finger protein 91)

Down-regulated or lower (106):
- FABP5 (fatty acid binding protein 5)
- LSM6 (LSM6 homolog, U6 small nuclear RNA and mRNA degradation associated)
- PSPH (phosphoserine phosphatase)
- KPNA2 (karyopherin subunit alpha 2)
- DEPDC1 (DEP domain containing 1)
- ADGRL2 (adhesion G protein-coupled receptor L2)
- TYMS (thymidylate synthetase)
- SRM (spermidine synthase)
- CDC42 (cell division cycle 42)
- LYPD1 (LY6/PLAUR domain containing 1)
- PCNA (proliferating cell nuclear antigen)
- CCNF (cyclin F)
- GNAS (GNAS complex locus)
- HMGCS1 (3-hydroxy-3-methylglutaryl-CoA synthase 1)
- SLC7A5 (solute carrier family 7 member 5)
- EIF1AX (eukaryotic translation initiation factor 1A X-linked)
- MCM10 (minichromosome maintenance 10 replication initiation factor)
- C7 (complement C7)
- AURKA (aurora kinase A)
- EIF4EBP1 (eukaryotic translation initiation factor 4E binding protein 1)
- COTL1 (coactosin like F-actin binding protein 1)
- CDC6 (cell division cycle 6)
- CCNA2 (cyclin A2)
- HSPA14 (heat shock protein family A (Hsp70) member 14)
- AK4 (adenylate kinase 4)
- RRM1 (ribonucleotide reductase catalytic subunit M1)
- IL13RA2 (interleukin 13 receptor subunit alpha 2)
- HMGB2 (high mobility group box 2)
- CSE1L (chromosome segregation 1 like)
- GALNT3 (polypeptide N-acetylgalactosaminyltransferase 3)
- UBE2C (ubiquitin conjugating enzyme E2 C)
- FOXM1 (forkhead box M1)
- GINS2 (GINS complex subunit 2)
- TACC3 (transforming acidic coiled-coil containing protein 3)
- LSM1 (LSM1 homolog, mRNA degradation associated)
- JMJD6 (jumonji domain containing 6, arginine demethylase and lysine hydroxylase)
- TMPO (thymopoietin)
- AGPAT5 (1-acylglycerol-3-phosphate O-acyltransferase 5)
- EZH2 (enhancer of zeste 2 polycomb repressive complex 2 subunit)
- CDK1 (cyclin dependent kinase 1)
- ALDH1A3 (aldehyde dehydrogenase 1 family member A3)
- DUSP2 (dual specificity phosphatase 2)
- TRIP13 (thyroid hormone receptor interactor 13)
- BIRC5 (baculoviral IAP repeat containing 5)
- JPT1 (Jupiter microtubule associated homolog 1)
- CD200 (CD200 molecule)
- CPE (carboxypeptidase E)
- EGR2 (early growth response 2)
- COL4A6 (collagen type IV alpha 6 chain)
- YWHAH (tyrosine 3-monooxygenase/tryptophan 5-monooxygenase activation protein eta)
- SNRNP25 (small nuclear ribonucleoprotein U11/U12 subunit 25)
- LIG1 (DNA ligase 1)
- POLE2 (DNA polymerase epsilon 2, accessory subunit)
- FOSL1 (FOS like 1, AP-1 transcription factor subunit)
- GBP1 (guanylate binding protein 1)
- NSD2 (nuclear receptor binding SET domain protein 2)
- DTL (denticleless E3 ubiquitin protein ligase adapter)
- PLK1 (polo like kinase 1)
- RFC3 (replication factor C subunit 3)
- UBE2S (ubiquitin conjugating enzyme E2 S)
- MCM2 (minichromosome maintenance complex component 2)
- NME1 (NME/NM23 nucleoside diphosphate kinase 1)
- H2AX (H2A.X variant histone)
- MCM5 (minichromosome maintenance complex component 5)
- HOPX (HOP homeobox)
- CCND2 (cyclin D2)
- KCNE4 (potassium voltage-gated channel subfamily E regulatory subunit 4)
- MCM4 (minichromosome maintenance complex component 4)
- GAL (galanin and GMAP prepropeptide)
- CKS2 (CDC28 protein kinase regulatory subunit 2)
- MAD2L1 (mitotic arrest deficient 2 like 1)
- NIBAN1 (niban apoptosis regulator 1)
- GPC3 (glypican 3)
- PRKAR2B (protein kinase cAMP-dependent type II regulatory subunit beta)
- LBR (lamin B receptor)
- NR3C1 (nuclear receptor subfamily 3 group C member 1)
- SMC4 (structural maintenance of chromosomes 4)
- CTNNAL1 (catenin alpha like 1)
- LMNB2 (lamin B2)
- PHGDH (phosphoglycerate dehydrogenase)
- CHEK2 (checkpoint kinase 2)
- CD8A (CD8 subunit alpha)
- CDC20 (cell division cycle 20)
- SLIT2 (slit guidance ligand 2)
- ODC1 (ornithine decarboxylase 1)
- P3H2 (prolyl 3-hydroxylase 2)
- SQLE (squalene epoxidase)
- DBF4 (DBF4-CDC7 kinase regulatory subunit)
- POLE3 (DNA polymerase epsilon 3, accessory subunit)
- HPRT1 (hypoxanthine phosphoribosyltransferase 1)
- MCM3 (minichromosome maintenance complex component 3)
- EIF5A (eukaryotic translation initiation factor 5A)
- ZWINT (ZW10 interacting kinetochore protein)
- MSMO1 (methylsterol monooxygenase 1)
- SUV39H1 (SUV39H1 histone lysine methyltransferase)
- RTN1 (reticulon 1)
- FEN1 (flap structure-specific endonuclease 1)
- EIF4E (eukaryotic translation initiation factor 4E)
- PNP (purine nucleoside phosphorylase)
- LMNB1 (lamin B1)
- TMEM70 (transmembrane protein 70)
- MCM6 (minichromosome maintenance complex component 6)
- TMEM33 (transmembrane protein 33)
- CDC25A (cell division cycle 25A)
- DKK1 (dickkopf Wnt signaling pathway inhibitor 1)
- C1QBP (complement C1q binding protein)
